# LJP007 MCF7 24H-WZ-7043-10

Organism: Homo sapiens
Source: Enrichr library LINCS L1000 Chem Pert
Set type: genes differentially expressed after treatment with a drug or compound
Resource: https://clue.io/

Up-regulated or higher (31):
- ACTG2 (actin gamma 2, smooth muscle)
- AMIGO2 (adhesion molecule with Ig like domain 2)
- BTG1 (BTG anti-proliferation factor 1)
- CARMIL1 (capping protein regulator and myosin 1 linker 1)
- CD24 (CD24 molecule)
- CHRDL1 (chordin like 1)
- CNN1 (calponin 1)
- CYP1B1 (cytochrome P450 family 1 subfamily B member 1)
- DIPK1A (divergent protein kinase domain 1A)
- EMP1 (epithelial membrane protein 1)
- EPS8 (EGFR pathway substrate 8, signaling adaptor)
- FADS3 (fatty acid desaturase 3)
- GDF15 (growth differentiation factor 15)
- HPGD (15-hydroxyprostaglandin dehydrogenase)
- ILK (integrin linked kinase)
- KCNMB1 (potassium calcium-activated channel subfamily M regulatory beta subunit 1)
- KRT13 (keratin 13)
- KRT19 (keratin 19)
- MEIS2 (Meis homeobox 2)
- MMP7 (matrix metallopeptidase 7)
- MYH11 (myosin heavy chain 11)
- MYO6 (myosin VI)
- OSBPL10 (oxysterol binding protein like 10)
- PRR7 (proline rich 7, synaptic)
- RND3 (Rho family GTPase 3)
- STK26 (serine/threonine kinase 26)
- STK39 (serine/threonine kinase 39)
- STX3 (syntaxin 3)
- TGM2 (transglutaminase 2)
- TRIM2 (tripartite motif containing 2)
- UPK1B (uroplakin 1B)

Down-regulated or lower (30):
- DSG2 (desmoglein 2)
- CPS1 (carbamoyl-phosphate synthase 1)
- SKP1 (S-phase kinase associated protein 1)
- PLAGL1 (PLAG1 like zinc finger 1)
- ALB (albumin)
- COL1A2 (collagen type I alpha 2 chain)
- COL9A3 (collagen type IX alpha 3 chain)
- GATM (glycine amidinotransferase)
- SPARC (secreted protein acidic and cysteine rich)
- CLEC2B (C-type lectin domain family 2 member B)
- ADGRG2 (adhesion G protein-coupled receptor G2)
- IQGAP2 (IQ motif containing GTPase activating protein 2)
- FHL1 (four and a half LIM domains 1)
- MAF (MAF bZIP transcription factor)
- GGH (gamma-glutamyl hydrolase)
- FGG (fibrinogen gamma chain)
- NREP (neuronal regeneration related protein)
- AKR1C1 (aldo-keto reductase family 1 member C1)
- TSPAN8 (tetraspanin 8)
- CHI3L1 (chitinase 3 like 1)
- STXBP2 (syntaxin binding protein 2)
- SERPINA1 (serpin family A member 1)
- HSD11B1 (hydroxysteroid 11-beta dehydrogenase 1)
- FGFR3 (fibroblast growth factor receptor 3)
- DSE (dermatan sulfate epimerase)
- ZNF423 (zinc finger protein 423)
- PLA2G4A (phospholipase A2 group IVA)
- CD69 (CD69 molecule)
- DLK1 (delta like non-canonical Notch ligand 1)
- PAH (phenylalanine hydroxylase)
